Set: K562 PRACINOSTAT 1ΜM 24H
Species: Homo sapiens
Database: Enrichr library Sciplex Drug Perturbation Signatures 2025
Set type: genes differentially expressed after treatment with a drug or compound
Resource: https://jaspar.elixir.no/

Up-regulated or higher (499):
AAK1 AAMDC ABHD3 ABTB2 ACER3 ACLY ACSL3 ACSL4 ACTG1 ACVR1 ACYP2 ADAM10 ADD3 ADGRB3 ADGRL1 AFF1 AHCYL1 AHCYL2 AKAP13 AKIRIN1 ALKBH5 ALS2 AMN1 ANO10 APLP2
ARHGAP26 ARHGAP9 ARHGEF3 ARID4A ARL15 ARL6IP6 ARL8B ARMC9 ARMH1 ARMH3 ARMH4 ARRDC4 ASAP1 ASCC2 ASPH ATF7IP2 ATG2A ATM ATP11B ATP2A2 ATP2B1 ATP2B4 ATXN1 BABAM2 BACH2
BAIAP2L1 BBS9 BCAS3 BCKDHB BICD1 BMP2K BSG BTBD9 C1D CACNA1A CALN1 CALR CALU CAMK2G CAMSAP2 CAP1 CAPN7 CAPZB CASTOR2 CBL CBR4 CCDC148 CCDC32 CCDC88A CCNY
CCSER2 CD164 CD46 CD70 CDC14A CDC37 CDC42BPB CDH12 CDK19 CENPE CEP57L1 CERS4 CFAP299 CHORDC1 CLCN3 CLEC16A CLIP2 CLSTN1 CLTCL1 CLU CNOT10 CNTNAP2 COL1A1 COL26A1 COPA
COX6A1 CPEB4 CRADD CREB3L2 CRISPLD2 CST3 CTNNA1 CTSB DAPK3 DCAF6 DCAF7 DDX46 DGCR2 DHRS3 DHTKD1 DIPK1A DLGAP3 DMD DNAH3 DNAJC1 DNM1 DNM2 DNM3 DOCK4 DOCK9
DOP1B ECE1 EDA EEIG2 EFHC1 EIF4EBP2 EIF4G3 ELAPOR2 ELL2 ELP4 EML4 EPAS1 EPB41 EPB41L5 EPPK1 EPS15 ERBB3 ERC1 ERN1 ERO1B EVI5 EXOC6B EXT1 EXTL3 EZR
FAM117A FAM174B FAM53C FARP2 FAXDC2 FBXL2 FBXL20 FBXO11 FBXW2 FBXW7 FGD4 FHAD1 FLNA FLNB FLOT2 FN1 FOXO1 FRYL FYN GALM GALNT10 GALNTL6 GATAD2B GFOD1 GIPC1
GLB1 GLCE GLS2 GM2A GMDS GMPR GNG7 GOLGB1 GOLM2 GOLPH3L GPSM2 GRB2 GRN GSN H2AC6 H2BC15 H2BC8 H3C4 H4C8 HABP4 HBP1 HDAC8 HEATR5B HIP1 HIVEP3
HLA-E HS2ST1 HSD17B4 HSDL2 HSP90B1 HSPG2 HYCC1 IFI6 IGSF1 IL12RB2 IL23R IL6ST ILRUN INTS6 IQGAP2 ITM2C ITPR1 ITPR2 ITSN1 JAK1 JARID2 JPT1 KANTR KCNN3 KDM3A
KDM4B KDM5B KIAA1958 KIF13B KIF1B KLHL13 KLHL24 KLHL29 KLHL5 KRT18 KRT19 KRT8 LAMP2 LAPTM4A LAPTM4B LARP4B LIMA1 LMBR1 LOC112694756 LPIN1 LRBA LRG1 LYPLA1 MACROH2A1 MAGI3
MAGT1 MAN1A1 MAN1A2 MAP2K1 MAP3K14 MAP7 MAPK1 MAPK8 MAPKBP1 MARCHF2 MARK3 MARK4 MCU MECOM MECP2 MEGF9 MFGE8 MFSD12 MGST3 MICAL2 MICAL3 MIER1 MKNK2 MPP2 MPV17
MPZL1 MRPL13 MRTFA MTM1 MTMR14 MYH14 MYH9 MYLIP MYO1F NANS NBEAL1 NCEH1 NDRG1 NEDD4L NES NFAT5 NLK NME7 NMT2 NPL NQO2 NR1H2 NSMCE2 NUCB2 NUMB
NUP98 OAZ2 OFD1 OGDH OS9 OSBPL6 OSBPL8 OSBPL9 P3H1 P4HB PABPC1 PACSIN2 PAIP2 PAPSS1 PARP4 PBX4 PCMT1 PDLIM5 PEAK1 PFKFB4 PHF12 PI4KA PIGM PIK3C2A PIK3R1
PKM PLCL1 PLD3 PLEKHM1 PLEKHM3 PLIN5 PNPLA8 POGZ POLH POLN POU2F2 PPCDC PPM1H PPP1R13B PPP2R5E PPP3CA PPP3CB PRDX1 PRKD2 PRKRIP1 PROC PTK2B PTPN1 PTPRJ R3HDM1
RAB10 RAB3B RABGAP1 RABGAP1L RACK1 RALGAPA2 RALY RAPGEF2 RB1CC1 RBBP6 RECQL RERE RHPN2 RNF115 RNF130 RNF19A RPL12 RPL28 RPL35 RPL5 RPLP1 RPS8 RRBP1 RSRP1 RTF2
RUNX1 SAMD8 SAP130 SASH1 SCN9A SDCCAG8 SEC22A SEC24C SEPTIN6 SERINC3 SERPINE1 SERTAD2 SESN3 SETD5 SFTPA2 SIL1 SIPA1L3 SKAP2 SKIC3 SLC12A9 SLC20A1 SLC23A1 SLC25A12 SLC27A1 SLC2A3
SLC30A7 SLC35E3 SLC8B1 SNAP29 SND1 SNX29 SORBS1 SORCS1 SPAG9 SPTBN4 SQSTM1 SRGAP2 SRPK2 SRRM3 SS18L2 SSBP3 SSH1 SSH2 ST6GAL1 ST6GALNAC3 STAT3 STIL STIM1 STIM2 STK17A
STK17B STK38 STON2 STX12 STX3 STX5 STX6 SWI5 SYP TACC1 TANC2 TAOK3 TBCE TCAIM TCF7L2 TEAD1 TENM1 TESK2 TLN2 TMEM120B TMEM131L TMEM164 TMEM65 TNFRSF10B TNIK
TNRC6B TOM1L2 TOP6BL TPCN1 TPM3 TPST1 TRAFD1 TRAPPC9 TRERF1 TRIM66 TSPAN5 TTC3 TTLL7 TUBA1A TUBB4B TUSC3 TXNIP TXNRD1 TYW1B UBC UBE2B UBE2H UBE4A UBL4A UBQLN1
UBR3 USP33 USP49 USP9X UVRAG UXS1 VCL VIM VPS53 WDFY2 WDPCP WDR47 YPEL1 ZBTB20 ZCCHC14 ZCCHC17 ZFAND3 ZFAND6 ZKSCAN1 ZMYM2 ZNF280C ZNF367 ZNF75D ZSWIM6

Down-regulated or lower (500):
ERBIN, HMBOX1, FAM178B, LRRC61, PUS7, BCL2L1, TCF12, ABCC1, MARCHF6, RRM1, ANKRD11, SLTM, CMC4, GART, PCM1, RCC1, ZEB2, MAP4K4, STXBP5, FAF1, ATAD5, CNST, VAPA, SERBP1, YES1,
CBFA2T3, TASOR2, CFLAR, CENPF, RNASE3, KDM2A, YARS1, STRBP, CENPP, NAA15, EPC2, FDPS, LTAP1, SLC25A21, HEATR1, PSME4, ZDHHC14, CPED1, SNRPD2, IARS1, ARHGAP11B, SMARCC2, RREB1, RTN3, SATB2,
DCAKD, RPL30, HNRNPD, NCAM2, TBL1X, PEX14, CMTM4, MTHFD1L, DNA2, MUSK, ZBTB35, KHDC4, CHCHD3, ANK1, SH2B3, FAM120A, DOCK8, CERT1, PPIP5K2, PA2G4, EIF2S3, ACACA, KIF20B, PMEPA1, ST3GAL3,
SSR1, SMIM44, UBE2E3, NEMF, TBC1D23, UNC13D, CDR2, UBXN4, LONP1, ZNF292, NDUFS4, USP24, VWDE, RBM39, BAZ1A, ATXN2, CDC27, TET1, NMT1, SRSF4, URB1, NPM1, NUDT3, RSF1, STEAP1B,
NAA25, KIF21A, ZNF609, UBAC1, HELZ, NFE2L2, ARIH2, PPP2R5C, TMC6, ASH1L, SYNCRIP, AIG1, WAPL, MCAM, EIF5B, DRC8, NUCKS1, CDC45, DHX9, SENP6, RPS16, NOL4L, PDE3B, FNDC3B, POLE2,
ESRRB, DNMT1, ACTN4, TNRC18, NUP214, USP32, CR1L, ASXL1, ANKRD17, CSNK1G2, GLG1, TLK1, NFIA, METTL16, RCSD1, GNAS, ANO6, PRKDC, STAT5A, METTL8, PRRC2C, ESYT1, SOX6, MEIS2, SEMA4B,
SEMA3A, PDSS2, MIB1, ILF3, TRPC4AP, ATXN7L1, ANP32B, PPP6R2, TNPO1, MTOR, LRP8, VKORC1L1, ZBTB38, SEC31A, PTPN7, PUM1, CRPPA, CTBP2, UBE2E1, NBAS, ZNF207, HBE1, BCR, PHIP, ZNF106,
TTC7B, BCAT1, ATRX, INO80, RPTOR, TIAM2, PCDH9, SREBF2, TGOLN2, CREBBP, SAFB, RABL6, MAP1B, TUBB, MKLN1, TFPI, AKAP9, PPARGC1B, ARID2, PBRM1, DIP2B, TANK, U2SURP, SET, PRPF40A,
SLA2, LDLR, JMJD1C, XPO1, CSE1L, ANP32A, DNAJC2, EIF2B3, MCPH1, GALNT5, IKZF1, MAP3K20, SOS1, FBXL13, KIF13A, TAF1D, CCT3, BLM, BRIP1, SLC38A1, PSMA1, NR3C1, IPO7, FBXO42, ORAI2,
ZMYND8, COMT, DDI2, RICTOR, ASH2L, LRIF1, XPO4, BCL2L13, CUX1, MYO1D, ARHGAP6, ARID1B, VPS13D, TNPO3, CAPZA1, ENPP3, EGLN1, ANTXR2, KPNB1, POLR1A, TCERG1, KIF2A, EXOC4, P2RX1, FGF13,
ATP2A3, WARS1, FNDC3A, MAML2, LMNB1, ENOSF1, WNK1, SLC25A2, NUP153, GSPT1, NMU, GNB1, SCAND3, NUP210, QSER1, DIAPH1, LIN28B, PHKB, NIBAN1, AGPAT3, PRKCA, UBE2K, ASXL2, CANX, LARS1,
IMMP2L, ZFPM2, PTGES3, FBXO28, CHD9, TCP1, PRP4K, OXCT1, UBE2L3, GTF2F2, HSPA5, RAPGEF1, MSI2, UBR4, TNPO2, RHAG, AFG2A, ARID3A, TPR, NSD1, RBMX, PIK3CB, CCAR1, ITPRIP, RSRC1,
QKI, TAOK1, GMPS, ENO1, PDE4DIP, DNAJC5, TAPBP, NUP155, LRP12, N4BP2L2, GNAQ, CARS1, USP34, SLC1A5, ABCC4, HNRNPR, GTF3C2, TRAPPC10, PPA1, RIPOR3, MPHOSPH10, PPP1R12B, CENPC, E2F3, ANK3,
SETD2, CTSC, ELOVL6, PPP2R2A, ZNF638, SGMS1, SMYD3, CDKAL1, UBA2, PRRC2B, PPP1R9B, MTCL2, EXOC6, SAE1, CSDE1, AK1, YDJC, DOCK11, IGF2BP3, TENT2, MED13L, ADAMTS3, XRCC6, LARP1, ZNF518A,
DSCAM, CLIP1, EIF4B, TLN1, CFAP161, KCNQ5, KLHDC10, EFTUD2, ASPM, TRIM56, BRAF, TRAP1, SF3A3, LIMS1, ZC3H7B, UBR1, PSPC1, AGO2, ECPAS, FARS2, IGF2BP1, KMT2A, CTCF, NPLOC4, FAM193A,
RFX7, CNKSR3, APOC1, GPBP1L1, BTF3L4, NF1, RPL7L1, EIF4G1, RPN2, BRI3BP, SMARCC1, PIGL, CUL1, IGF2BP2, FAM13A, GOLGA4, ARID1A, SMC4, CYRIB, POLR1B, TSPAN14, FKBP5, FANCA, ETFA, SLC25A37,
ADGRV1, PDCD11, MCM4, EP400, HSPA9, FHIT, HBG2, DNAJC7, GBE1, LIN9, STAG2, ST8SIA6, ESYT2, HIVEP1, PRKAR1B, PTK2, STRN3, NDUFS1, PCSK6, FANCI, MTDH, KANSL1, RPRD2, ACSM3, SRRM2,
SUSD1, MBNL1, RBBP4, ACBD6, LRRC8B, CAB39, CDK6, CDK12, BIRC6, RAI1, RNF213, NUP107, HECTD4, HNRNPU, TIMM23, DSTYK, PCED1B, UBAC2, CLASP2, PHF19, NSD2, MLXIP, ARHGAP24, MED13, SLCO2B1,
NAP1L1, GTF2I, SRPK1, CEP350, CMBL, PRR16, COX8A, SCARB1, HSP90AB1, CCT8, CRLF3, MDN1, PRKCB, ADCY7, NPEPPS, RORA, SF3B1, SMARCA4, RBM15, SRRM1, ADGRE5, EIF3A, DTL, SNX9, PTPRC,
CHD4, GATAD2A, NFATC2IP, DNAJC11, STAT5B, SLC20A2, RPSA, POM121, GABRG3, GRAP2, NCOR1, MARCHF3, DDX56, CARD11, KMT2E, ELOVL5, PNISR, WDR4, ITFG1, DCHS2, CELF1, PNPT1, PPIL2, SCFD2, GNGT1
